Gene set: VU-0415555-1
Species: Homo sapiens
Database: Enrichr library LINCS L1000 Chem Pert Consensus Sigs
Set type: genes differentially expressed after treatment with a drug or compound
Resource: https://maayanlab.cloud/sigcom-lincs/#/Download

Up-regulated or higher (245):
A2M, ABCC3, ACOX2, ACSL5, ADAM9, ADAMTS3, ADORA2B, AGR2, AHR, AKR7A3, ALDH1A2, ALDH3A2, AMDHD2, AMIGO2, AMZ2, ANXA6, AOC1, AP1M2, APLP2, ARG2, ARMCX2, ARMCX6, ASNS, C2CD5, CALB1,
CAMKK2, CAPRIN2, CAPZA2, CAST, CCN1, CCNB1, CCNG2, CDC25B, CDH11, CDH17, CDK17, CEACAM5, CEACAM6, CEMIP, CFI, CHAC1, CIT, CLCA1, CLDN7, CLIC2, CPA3, CREB1, CSGALNACT2, CTNNB1, CTSK,
CTSZ, DCK, DDIT4, DDX3Y, DDX60, DEFA5, DHRS2, DLK1, DNAJB14, DNAJC12, DOCK1, DUOX2, DUSP5, E2F2, ECI2, EFNA5, EIF1AX, EIF5A, ENC1, EPN2, ERBIN, EREG, FBN2, FCGBP, FEM1C,
FGG, FKBP10, FKBP11, FOLR1, FOSL1, FRZB, FST, FSTL1, G3BP1, GALNT7, GCHFR, GDF15, GPRC5A, GREM1, GSDME, GSTT1, GTPBP8, HEPH, HERPUD1, HHEX, HOPX, ID1, IFITM1, IFITM2, IGFBP1,
IGFBP2, IKBKE, IL17RB, JCHAIN, JMJD1C, KRAS, KRT19, KRT8, LEF1, LGALS1, LIMCH1, LPCAT1, LY6E, LY96, MAGEA3, MAGED2, MAN2A1, MAPK6, MARCKSL1, MB, MCL1, MCOLN1, MCTS1, MDK, MED13,
MET, MFAP2, MS4A1, MTMR11, MTRR, MUC2, MUC5B, NDN, NELL2, NES, NETO2, NID2, NKX2-1, NPTX2, NR1D2, NREP, NRP1, NTS, NUAK1, NUSAP1, OBSL1, OGT, OLFM4, P2RX5, P4HA1,
PCK2, PCP4, PCSK1, PDGFD, PDGFRA, PEG3, PHGDH, PHLDA1, PLAT, PLEKHF2, PLK2, PMP22, POLG2, POSTN, POU2AF1, PPARG, PPP1R2, PPP2R5E, PRAME, PRDX3, PRKAR1A, PTN, PVALB, PYROXD1, RAMP1,
RAP2A, RAP2B, RAP2C, RASGRP3, RECQL, REG1A, REG1B, REG3A, RGS13, RHOBTB3, RNF128, RNF43, RNPS1, RPL36AL, RPS4Y1, RTN2, SDC1, SEC23A, SEL1L3, SELENBP1, SELENOP, SERPINB6, SHB, SHMT2, SLC16A6,
SLC26A3, SLC37A4, SLC39A4, SMAD3, SMURF2, SNAI2, SOX11, SPATA20, SPINK4, SPON2, SSX1, ST14, STAG2, STK17A, STUB1, SUB1, SUCLG2, TENT5A, TESC, TFB2M, TFF1, TFF3, TFPI2, TGFA, TGIF1,
TM4SF1, TM9SF3, TMEM123, TMEM158, TNFRSF17, TNNT1, TOX3, TPBG, TPD52, TRIB3, TRIM2, TSPAN5, TXNIP, VEGFA, WDR41, WSB1, ZBTB38, ZFPM2, ZNF239, ZNF586

Down-regulated or lower (246):
ABHD5, ACACA, ACKR3, ACSL1, ADA2, ADGRA3, AHNAK2, AIF1, AKR1C1, AKR1C2, AKR1C3, ALOX5, ALOX5AP, ANPEP, ANXA1, ANXA3, AOC3, AP3D1, APOA1, AQP1, ARG1, ASRGL1, ATF5, ATG13, ATRN,
AUTS2, AZU1, BAG3, BCL2A1, BEX1, BID, BPI, BRD4, BTG3, CAV2, CCL4, CCL5, CD14, CD163, CD200, CD93, CEACAM8, CFD, CHAF1A, CKB, CLC, CLEC5A, CLU, CNOT4, COBL,
COBLL1, COMT, COQ8A, COX6B1, COX7B, CRAT, CRELD2, CRIP2, CRISP3, CRK, CS, CST3, CST6, CSTA, CTSV, CXCL10, CYB561, CYCS, DAPK1, DBI, DDAH1, DEFA4, DEFB1, DENND3, DHCR7,
DNAJA3, DPYSL3, DTX4, DYNC1H1, DYNLL1, EFHD1, EIF3K, ELANE, ELOVL5, EMC8, EPHX1, FADS1, FADS2, FASN, FCER1G, FDPS, FOSB, G0S2, GAB2, GAL, GALNS, GCA, GCH1, GLDC, GLUL,
GPATCH8, GPI, GPNMB, HBB, HMGCS1, HMOX1, HP, HSD17B7, HSPA1A, HSPA2, HSPA4L, HSPA6, HSPB8, HSPG2, IDH2, IGF1, IL17RA, IL1RN, IL32, INSIG1, INSR, ITGA5, ITGB1BP1, JMJD6, KHDRBS3,
KIF14, KIF5C, KLK11, KRT17, KRT5, KRT6A, LIN37, LPIN1, LRRFIP1, LST1, LTF, MAFB, MAMLD1, MAOB, MAP3K11, MAPT, MCM6, MID1IP1, MINDY1, MLXIP, MMP9, MNDA, MPO, MS4A3, MSMO1,
NDUFA6, NFIC, NGRN, NPIPA1, NPR1, NR2F6, OLFM1, P2RY13, PCDH9, PEBP1, PLBD1, PLCB3, PLCB4, PLOD2, PLPP1, PNPLA3, POLR2A, POLR2I, POU4F1, PRG2, PRPF4, PRTN3, PSMB7, RAI2, RASSF2,
RBMS1, RELB, RFC5, RNASE2, RNF167, ROBO1, RPS5, RUNX3, S100A12, S100A7, S100A8, S100A9, SART1, SCGB2A1, SCMH1, SDC3, SEC16A, SERPINA1, SERPING1, SF3A2, SGTA, SIRPA, SLC16A1, SLC25A44, SLC27A2,
SLC27A3, SLC31A2, SLCO3A1, SLPI, SNRNP200, SOBP, SORBS1, SPEN, SPON1, SPR, SPTAN1, SQLE, ST3GAL6, ST6GALNAC2, STAG3, STEAP3, SUPV3L1, TATDN2, TERF2, TGFBR3, THAP11, TICAM1, TM4SF4, TMEM214, TNF,
TNFAIP2, TNFAIP6, TNFRSF21, TNFSF10, TPPP3, TRIM29, TSPAN7, TUBB2A, TXNDC9, UBAP2, UFD1, UQCRH, VWF, WFDC1, WFS1, XPNPEP1, ZBTB16, ZCCHC14, ZFHX3, ZNF423, ZW10
